Gene set: CPC005 VCAP 24H-u0124-10.0
Species: Homo sapiens
Database: Enrichr library LINCS L1000 Chem Pert
Set type: genes differentially expressed after treatment with a drug or compound
Resource: https://clue.io/

Up-regulated or higher (5):
- ADGRE5 (adhesion G protein-coupled receptor E5)
- CD320 (CD320 molecule)
- CHN2 (chimerin 2)
- CNOT6 (CCR4-NOT transcription complex subunit 6)
- EAF2 (ELL associated factor 2)

Down-regulated or lower (15):
- HUS1 (HUS1 checkpoint clamp component)
- PKLR (pyruvate kinase L/R)
- L1CAM (L1 cell adhesion molecule)
- HMBS (hydroxymethylbilane synthase)
- PRNP (prion protein (Kanno blood group))
- OGT (O-linked N-acetylglucosamine (GlcNAc) transferase)
- SPICE1 (spindle and centriole associated protein 1)
- PTMA (prothymosin alpha)
- DMP1 (dentin matrix acidic phosphoprotein 1)
- BIRC3 (baculoviral IAP repeat containing 3)
- DTX2 (deltex E3 ubiquitin ligase 2)
- ALPG (alkaline phosphatase, germ cell)
- COL4A3 (collagen type IV alpha 3 chain)
- SIGLEC8 (sialic acid binding Ig like lectin 8)
- RPA1 (replication protein A1)
